# SETD1A

Organism: Homo sapiens
Source: Enrichr library LINCS L1000 CRISPR KO Consensus Sigs
Set type: genes differentially expressed after knockdown, knockout, mutation or overexpression of the named gene
Resource: https://maayanlab.cloud/sigcom-lincs/#/Download

Up-regulated or higher (247):
ABAT, ABCA2, ABCB1, ABCG2, ACAA2, ACADVL, ACKR3, ADAMTS5, ADCY9, ADGRG6, ADIRF, AGT, AGTR1, AKAP12, ALCAM, ALDH8A1, ANKRD11, ANPEP, AOC1, APMAP, APOC1, AQP1, ARG1, ARHGEF12, ARPC1B,
ASNS, ASRGL1, ATG2A, ATP5F1D, AZGP1, AZU1, BBOX1, BCAP31, BCAS1, BEX1, BGN, BHLHE41, BMP2, BOP1, C2CD5, CA2, CALCA, CANT1, CAPRIN2, CCN2, CD177, CD81, CDC20, CDC25B, CDH1,
CDH2, CDO1, CELSR2, CFH, CGA, CHEK2, CHI3L1, CHL1, CLN8, CLU, COL3A1, CPNE1, CPSF1, CRP, CRYAB, CTNND1, CTSD, CX3CR1, CXCL12, CYBA, CYC1, CYFIP1, DDX21, DGAT1, DHCR24,
DNAJA3, DNAJB14, DOK5, DPP4, EDNRB, EEF1D, EIF5A, EPS8L2, ESR1, F12, FABP1, FAR2, FBL, FBLN5, FBXO2, FBXW12, FCER1A, FGF13, FTH1, GAL, GAS1, GBA3, GLDC, GOLGA8H, GPAA1,
GPER1, GPRC5B, GPX3, GRAMD1C, GRIA2, HACL2, HBD, HEATR1, HEY2, HMGCS2, HPGD, HSD17B2, HSF1, HSPB8, ID4, IRAK1, JAG2, JMJD6, KANK1, KCNJ16, KIF1A, KRT14, KRT23, KRT5, LETM1,
LGALS4, LTBP3, MAMLD1, MAPT, MATN2, MT1E, MT1F, MT1G, MT1H, MT1HL1, MT1X, MT2A, MYBL1, NCAM1, NCOA2, NDRG1, NEFH, NEFM, NES, NFASC, NID1, NNMT, NPY1R, NRIP3, NTRK2,
OBSL1, OXTR, PABPC4, PBX3, PCCB, PCDH9, PCK1, PDCD4, PDGFD, PDXDC1, PDZD8, PDZK1, PFKFB3, PHLDA2, PIK3C2B, PLK1, PLP1, PON2, PPP2R3A, PRRG1, PRUNE2, PSIP1, PTBP1, PTN, PTPRN2,
PTPRZ1, PTX3, PUF60, PXDN, PYGB, RAI2, RBM34, RCAN2, RECK, RET, RND3, RNF128, SCARA3, SCGB1D2, SCGB2A1, SCGB2A2, SCGN, SCRIB, SDC1, SELENBP1, SELENOP, SEMA5A, SERPINA1, SERPINA6, SIDT2,
SLC26A3, SLC27A2, SLC38A1, SLC52A2, SLC67A1, SLC6A8, SLC75A1, SLC7A5, SLCO4C1, SNCA, SORBS1, SPCS3, SPON1, STC2, STK10, STMN2, SUPV3L1, SYNGR3, TAC1, TARP, TCN1, TECR, TF, TFF1, TGFBR3,
TIMM22, TM9SF3, TMEM176B, TMEM45A, TMEM47, TNC, TNIP1, TPBG, TRIM29, TRPS1, TTC39A, TUBB2A, TUBB2B, UGT2A3, UGT2B28, USP7, VAMP1, VCAM1, VCL, ZFP36L2, ZNF91, ZZEF1

Down-regulated or lower (245):
TGFBR2 COL4A6 IFI44 TRIB2 CAPZB ACTA2 COL10A1 ALDH1A3 DLG1 TGFB2 DNAJC12 GNA15 CD34 SNX11 AP1S1 MRPS16 ALDH3A1 CD86 NVL AGR2 CITED2 DYNLT1 RPS26 MYB SNAPC1
DUSP10 MTX2 SPRY1 ZNF32 MMP12 MICAL2 COL4A2 GPRC5A TESMIN PLAU ACTL6A CREM IKBKE ADGRF5 CD83 CRISP3 HEBP2 DPYD PRKCH CASP10 TMC5 CNOT4 DNMT3A F5 RAB25
PLEK2 YEATS4 SESN1 CHST11 SLN F13A1 ATOX1 NFE2L3 RIN2 KRT13 TGFBI PAEP ARHGDIB CHN1 ODC1 ST18 GTF2A2 MNAT1 EPB41L4B AMIGO2 POLG2 REG3A EDEM3 RBX1 GABRA5
TREM1 NDFIP1 CNN3 NDUFB1 TM4SF1 LCN2 COQ8A COL4A5 TNFSF4 SMYD2 TBC1D2 CD55 SCEL RAD23B RAB9A IGF2BP3 S100A2 F3 ASF1A MEIS1 NAGK REG1A TTC3 LPXN ATXN1
AKAP11 ARHGEF3 SPRR3 CD48 GALNT12 FAP DKK1 ZDHHC6 MAGEA6 ZBTB18 STK39 NMU PDP1 CPVL DNAJA1 EPHB2 DMBT1 KLHL23 FABP4 SPTSSA TGM2 CSTB ELK3 LBH PDGFC
LAMP3 TMEM14B TCF4 SSX1 MAL IL1B TUBB6 TMEM230 BAG2 IDH1 RMI1 PALLD CST1 TESC RHOB COXFA4 NDUFB6 CD44 NDUFB2 MAGEA3 CAPRIN1 PIGP OAS2 CST6 MYCN
TACSTD2 MMP11 S100A9 EVI2A EFEMP1 RAB3GAP2 TSC22D1 BPIFA1 PDPN COG5 RAMP1 ABCG1 ATP6V1G1 SLC38A6 CEACAM6 BIK SMARCA1 RHCG OGFRL1 ADORA2B EHF LIMCH1 CXCL8 AKR1C3 WIPF1
SOBP DNAAF2 SFRP4 CALD1 SFRP1 MMD GALNT7 RGCC SRP9 CLTA CXCL1 TTF2 PPP4R3A MEX3D NLRP2 TZMP1 ENC1 NFE2 NUAK1 GNAS HNMT HOXA1 CHN2 HDGFL3 IFT57
FXYD3 PCNX4 NDUFB5 ERH CCL13 PEA15 MECOM SLC39A9 MPO CLDND1 HOPX RPP38 DCK LGSN CD46 CHMP5 CTSK MGP CD99 RIOX2 MFAP4 ANXA3 GTF2H5 ARL6IP5 TSPAN6
IL18 UPK1B FGD6 ID1 FABP5 CYREN GEM KYNU MMP14 COL15A1 LMO4 ST6GALNAC5 HMGCL ADO HSPA8 SLC7A7 ASPN ITPR1 DCBLD2 SERPINB9
